# DDX17 (DataSet_04_047)

Organism: Homo sapiens
Source: KnockTF
Method: differential expression after knockdown or knockout of a transcription factor or cofactor; direction is not given

Most changed genes, in the source's order (500):
APOC2, TNS3, MTUS2, MATN2, HAL, RGS18, LAIR1, MASP2, ABLIM1, KCND2, ARHGEF37, SEC16B, CRIP1, RASAL3, PPP4R4, LCN12, IL17RD, CABP1, HAS1, SACK1E, F13B, CXorf58, EPHB3, TMPRSS11A, H3C6,
POPDC2, TCP11, MMP25, LIMCH1, MGLL, WWC1, ATP13A4, MDFIC, RNF144B, AGBL4, SBSN, NACAD, LOC100129935, TICAM2, ATP6V0D2, CACNA1D, TDRD6, NINL, LEMD1, PLSCR2, ANKRD44, SLC17A9, SPTBN5, ZIC1, TMEM184A,
SLC25A18, CYP4X1, VSIG8, BMP4, RNF112, CACNA2D4, ITIH3, FLVCR2, BCL11A, XPNPEP2, GRIA3, MCOLN2, LOC284788, MYCT1, MAP3K13, SLC4A8, COL16A1, ANK2, PLPP4, CSMD3, PSORS1C1, WDR49, TNC, MAP2, WFS1,
RASGRF2, PDE6B, MYCBPAP, IL33, CAGE1, ZC3H12D, MYBPC1, SGCA, GOLGA8G, RGMB, CMKLR1, GPR50, OR7C1, ULBP3, MMRN1, BCL2A1, CNTN4, PPP1R3A, FGF18, GJB7, EVPL, ROBO1, GALNT17, CD3E, POU5F1,
CYP21A2, PRDM12, EMILIN1, TAGLN3, MYT1, HIVEP2, NHSL1, KCNK2, EFS, TGM5, CACNG7, EGR2, XG, LPAR6, PARM1, ALOXE3, HHIPL1, KLHL33, LTB, PRR20C, LOC100294362, THAP10, ITGA3, TMEM132A, SLC5A1,
RUNDC3A, FGD5, CSF1R, C1orf53, SIGLEC14, LOC100288123, H2BC1, TDRD10, NPNT, FOLR3, PLS3, ITIH4, SPAG17, NKD2, FGFR2, NUAK1, CRTAC1, AADAT, HRG, LCT, RHOU, SLC8A2, ABCG2, MAGEA10, FAM182A,
ART1, ACE2, STAMBPL1, GRHL3, PKD1L1, DISC1, CDC42EP5, ADAM18, RNASE6, SDC2, MYO7B, ZNF804A, KRT78, TIGIT, BACE1, GABRD, UBD, INMT, LGALS4, FBLN1, LAMB4, IAPP, DRC3, H2AC20, CD79A,
FCER1G, PPP3CA-DT, SEMA3C, NRP1, GRIA2, SARDH, MEP1B, SCARA5, ZFP2, OR13A1, NPM2, PDE6G, ARTN, SATB1, ARHGEF10L, ABCA10, FCGR1BP, ZNF362, ALB, LOC284344, SEMA3G, GRAMD1B, ANO2, SCML1, FER1L4,
CHGB, RSPO4, ATP6V0A4, PTPRZ1, APOA4, HRH2, APC2, SIPA1L2, OIT3, COL2A1, FAM50B, CRIM1, TCF7L1, LGI2, CTRC, ADAMTS9, SLC26A5, EIF4E1B, EFCAB5, SAMD12, LRRC3B, H1-0, LILRB3, HCP5, TCL1B,
UGT2B11, LOC153910, MUSTN1, DACH1, MOV10L1, H2BC3, NRG2, ASB5, C9orf153, DCN, ADAM22, SERPIND1, XCL1, THSD4, ADAT3, ATAD3C, RAB33A, TLR1, SUGT1P3, TMEFF1, CHN2, BATF, RAB36, PAPPA2, MAN1C1,
LRFN3, RSPH10B2, MCC, SYCE1, LRRTM4, BHLHA15, CHRM4, CHST15, SLIT1, VGLL3, MYO1A, OR4F21, MYL11, SLC26A4, AGAP2, KCNN2, MLC1, TNS4, KIF5C, TRPC2, C1orf220, FBXW10B, SYNE1, RASD1, CEACAM1,
COL20A1, H2BW2, LDHC, PDZD7, TTR, SLC39A5, FIBCD1, CCNB3, MAP7D2, DNAAF11, HSPA12A, GGN, ARX, YBX2, GNA15, EPHA8, ADCY2, TMPRSS11E, RNF125, IGFBP5, FGF23, PMEPA1, ATP8A1, TEKT3, TRPC4,
GIMAP6, MRO, TRPM1, ADAMTS17, NKD1, PADI1, MALL, PARP8, RBM46, HKDC1, CLSTN2, CADM3, OLFML2B, CTLA4, SLC18A2, AMN, LRRN2, CSPG4, KLHL38, ZNF135, TRIM72, TMEM151B, LCK, LCTL, CYP2A7,
TRIM40, C17orf107, TM6SF2, KIR3DL3, SCARF2, PCDHGA10, SLC67A1-AS, CAPNS2, SPON1, FCGBP, NCR1, GLDC, PON3, MAGEC3, CDYL2, ALDH3B1, FXYD6, SEMA3D, KCNQ5, GCNT3, SPIB, SMAD9, CCNP, TACC2, EDA,
ALPL, FEV, ZNF829, PDCD1, PRR5-ARHGAP8, ZBTB20, MORC4, TNFRSF25, THPO, CALD1, UGT1A10, FGF8, PRSS22, MMP2, SIGLEC9, KLHDC7B, FBN3, H2AC16, PTENP1, SAMD9L, FRY, DNAH2, LY6G5C, CT45A1, RARRES2,
GDPD2, RAI2, MATN3, XAF1, PDE6A, HEY2, GH2, DUSP6, UNC80, RSPO2, TKTL2, SLC5A10, ROBO4, TIMP4, RIBC1, CRYBA2, KLHL30, ALCAM, PIWIL3, TMEM221, ENTPD8, FAM180A, EPS8L3, PNMA5, FER1L6,
LILRA6, TNFRSF4, ABCC6P1, ABCC11, GDPD4, PKHD1L1, XIRP1, COX8C, ROPN1L, SLFN11, AQP6, RSPH6A, ANKRD7, PROX1, EPO, ASCL1, PDE9A, GARIN4, FBLN2, GIMAP8, CNIH2, RRH, NCCRP1, NLRC5, MAGED4,
CD274, PRKCG, DMGDH, KLRC4, TMT1B, B3GNT8, GDAP1L1, AMELX, DOCK5, CES5A, CILP2, KRT27, PXT1, FAM153CP, AQP7, FBP2, LAMA2, GBP3, EPHB2, CH25H, S1PR5, IL2RB, RUNX1T1, ANKRD30A, TMPRSS11B,
ALG1L2, CD7, LDB2, GFPT2, XAGE5, SMAD1, HGD, MCTP1, MAP1LC3A, ABCB5, DLEC1, ISL1, CLCA1, ARHGEF5, PLXNA2, DSP, PCSK5, TRIM9, RIMS4, CDH20, LHB, KCNA7, CASP14, CPE, SH3D19,
CALCA, EYA4, PCDHB3, ITK, IFIT2, TAF1L, ARHGAP40, NKX2-2, PLEKHG3, KDR, KLK10, SH3BP4, GDF1, LSP1, JCHAIN, SEC14L4, ADAM20, CABLES1, NT5E, FAIM2, CKAP4, ADAMTS7, SULF1, BMPR1B, SYCP3
